# Cell-essential genes in ES8

Organism: Homo sapiens
Source: BioGRID ORCS
Library: Human CRISPR Library v.1.1 (CRISPRn, knockout, Cas9)
Format: Pool, negative selection
Genes scored: 17995
Analysis: BAGEL
Hit criterion: Score.1 (Bayes Factor) > 0.0
Study: Behan FM (2019), PMID 30971826

Genes with a Scaled Bayesian Factor (BF) greater than 0 were identified as fitness genes (hits) for this cell line in this CRISPR screen. The modified BAGEL analysis computed gene-level BFs by the sgRNAs by averaging them instead of summing them. A 5% FDR threshold was used.

Hits (1307):
EEF1A1, RPL15, VCY, CIAO3, EEF2, RPS19, SF3B6, UBE2M, DHDDS, DYNLRB1, RPS23, RPA3, OGT, SNU13, LSM3, HSPE1, HSPD1, H2BC7, H2BC3, FAM86B1, DARS1, CHMP2A, CDK1, CDC27, CCT6A,
BCL2L2-PABPN1, BANF1, AURKB, WDR33, VPS25, TUBG1, TIMM9, THOC2, ELOC, SRSF3, SNRPG, SNRPE, SNRPD3, SMU1, SF1, RRM1, RPS7, RPS3, RPS28, RPS20, RPS18, RPS15A, RPS15, RPS14, RPL7L1,
RPL5, RPL37A, RPL34, RPL12, RGPD6, RCC1, PSMA3, PRPF38A, PRPF19, POLR3B, POLR2K, POLR2A, PHB2, NAA38, PSMA6, RANGAP1, EIF4A3, MAK16, KIF23, EIF3D, RPS8, ANAPC10, PLK1, XRCC6, SRP54,
NUTF2, RBX1, SARS1, MED6, RPL3, NEDD1, SRBD1, PSMB3, DTL, TCP1, RPL21, EIF4A1, ACTL6A, ARL2, PUF60, PHF5A, H2BC9, SNRPA1, SEM1, KIF11, PPWD1, UBE2I, PCNA, SRP19, CSE1L,
SNRPD1, POLR3A, RPL31, RPS21, RPL17, BIRC5, PRMT1, TUBB, CHMP4B, LSM2, RAN, NAA50, POP5, GTPBP4, IMP3, CDC7, RPL18A, RPS12, RSL24D1, CPSF3, SS18L2, RPL13, SPC24, POLR1F, SUPT16H,
NCBP2, POLR2D, MED20, FAU, RPLP1, HSPA9, KAT8, MED11, CCNK, PNN, SNRPB2, TTC27, SF3B5, IGBP1, SNRPF, UBL5, RPL6, PRELID1, SPC25, MED4, HAUS4, ERCC3, PSMA2, GPN2, ALG1L1P,
GINS2, RFC5, LUC7L3, NOP58, AQR, DDX54, HAUS1, GUK1, POLD1, NPIPA5, UFD1, RBMX, ORC6, RPL23, RPA1, EPRS1, GPX4, CDT1, SF3B3, CKAP5, PPIL2, ZBTB35, ALDOA, IARS1, PSMB1,
COPS5, ARIH1, MED14, ECD, CAPZB, RUVBL2, PSMA7, LTO1, POP4, SRSF7, UBA52, PSMD11, ABCE1, HAUS6, POLR2B, NUBP1, CDK9, PSMB5, EIF6, SLU7, PSMG4, MAD2L1, SDE2, RPS11, PRPF31,
POLR2F, GGPS1, CARS1, PSMB6, EWSR1, SART3, VCP, TRAPPC3, LSM7, PAFAH1B1, CHEK1, CTDP1, CPSF2, CDC23, DDX56, NCAPD2, WDR70, RFC4, NIFK, TONSL, MFAP1, ISCU, PMF1, RPL30, DHX15,
YJU2, TANGO6, CRNKL1, TRMT112, MCM2, PFDN6, MDN1, SNRPD2, RPL26, SDAD1, NARS1, TFIP11, WDR1, AARS1, DAD1, TOP2A, H2BC15, RPL19, UTP4, DHX9, CDC5L, CENPM, UXT, PSMD2, NAPA,
NAT10, SNAPC1, RPL27A, RPL11, TBL3, COPB2, DHX37, WEE1, RRN3, U2AF1, AAMP, DDX47, HNRNPL, RPL32, STAG1, ISY1, PRC1, TP53RK, HEATR1, VIRMA, MED27, NUP160, DBR1, SSU72, SNRNP27,
CLP1, RPP38, PPP1R8, IPO13, RPLP0, HINFP, RPS5, COPS2, PRMT5, PLK4, CDC16, XAB2, WDR75, DYNC1I2, RPS16, ESPL1, RPF2, SEC13, POLR2H, HNRNPK, NSL1, EFTUD2, LSM4, SACM1L, TUBGCP2,
GPN1, NUP93, TUBGCP6, KARS1, RBBP6, H2BC11, COPB1, EIF5A, RPL36A, SNRNP25, RPL35A, PHB1, POLA2, CDC20, DNAJC9, NOP16, NOL6, HAUS5, CHMP6, EIF1AD, RHEB, VPS28, EXOSC2, GINS1, TNPO3,
TSR2, RMP64, ANAPC1, SF3A3, POLR3H, ABCB7, INTS11, CDC6, EIF3F, NSA2, SRSF2, CDC42, CTCF, PPAN, GTF2B, PSMB2, HCFC1, H3C13, RAD51, PSMC4, TUBGCP3, EIF3B, SNAPC3, EIF2B5, UBE2N,
QARS1, PSMC5, UBTF, UPF2, PRPF8, USPL1, TSG101, UPF1, THAP1, EIF2B3, RPL7, MED31, PSMA5, VARS1, FARSB, EXOSC9, WDR43, GAPDH, NOL7, DDX18, SNW1, HNRNPH1, ACTR10, PMF1-BGLAP, NRDE2,
INTS9, SAE1, EIF3I, METTL16, TICRR, ZCCHC9, PSMB4, GRPEL1, PCBP1, PPP4C, ALG11, LAS1L, MAT2A, ATR, BUD23, RPSA, NCBP1, PAK1IP1, DKC1, KANSL2, RPL10A, CHAF1B, GTF2E1, MARS1, BCLAF1,
SUPT6H, RFC2, MIS12, MED22, BUB3, PRIM1, SNAPC5, ATP6V0C, CDC45, RRP9, PGAM4, NIP7, DDB1, EIF2S3, SBDS, RIOK1, PCID2, RPL18, TRNT1, BRF2, KRTAP5-10, CPSF6, THOC5, MPHOSPH10, SOD1,
DUT, DENR, RPL8, CCT3, KIN, USP39, RSL1D1, PSMD3, XRCC5, ACTR6, CDC123, NUP88, ZPR1, SKP1, YKT6, RAE1, RCL1, MED28, DIMT1, NDOR1, RPA2, RRP7A, MYC, RRS1, SENP6,
CDK7, RFC3, PSMC6, NCAPG, NUP155, TOPBP1, POLR2E, FIP1L1, GNL3L, LSG1, ATP5F1C, RPL36, GTF2F2, YJU2B, PRAMEF6, SPDL1, ERCC2, CCT8, POLR3K, CCNA2, UTP6, GGTLC2, EXOSC7, DMAP1, RABGGTB,
MASTL, NRF1, PRPF40A, TUT1, EXOSC6, GNL3, BCAS2, NUS1, LSM5, TRAPPC1, TRIM49D1, PSMD6, ACIN1, ISY1-RAB43, ARFRP1, RPS24, NUDT21, CENPW, RACK1, SMC1A, RBM22, EIF2B4, NOP56, SRPRA, TOMM22,
TXNL4A, ZNF705D, H2AC14, RPL14, RTEL1, NUF2, ALG2, TOP1, LARS1, PSMD14, BRIX1, UTP15, MYBBP1A, U2AF2, RPS9, MED30, NUP133, HAUS7, CENPE, WDR18, ABT1, DDX21, SNUPN, IPO11, RPAP1,
DDOST, ERH, SF3B4, U2SURP, EXOC3, POLD2, PSMC3, MCM7, WDR25, IFITM3, RNF8, PPIL4, COPA, GPKOW, DDX10, BYSL, PRAMEF5, SREK1, CENPK, RPP14, PKM, DDX20, AKR1B15, RAD21, DBF4,
CCNH, LCE2A, NAA15, LDHA, CINP, PAM16, ERGIC2, CWC22, GTF2E2, DDX39B, CENPN, LTV1, EIF2B2, CFL1, RIOK2, TAF6, SMC3, CHCHD4, NOTCH2NLA, DEXI, BRF1, SRSF1, GTF3C2, ZNHIT6, EIF3A,
CENPA, EXOSC8, RAMAC, RPL35, XRCC3, FBL, ORC4, TUBA1B, MCM5, SYMPK, TRAPPC2, PSMD12, SRSF11, DDX49, UBR4, POLR2C, POLR2L, UTP23, TARS1, TXNL4B, GTF3C1, SPCS3, SIN3A, GABPB1, RHOQ,
UTP20, TOP3A, PREB, CCT2, RPS13, H2BC4, MCM6, NUP85, POLR1C, TIMM22, INCENP, PRPF4, POP1, PHAX, RRM2, SNAPC2, CRCP, SUGP1, RAD51C, HSCB, INTS7, WDR12, DHX16, WARS1, KCMF1,
FDX2, RPS6, NUCLEOLIN, PSMC1, SLC7A6OS, CIAO2B, GTF2A2, PDCD7, UBA3, SMC4, NOL10, TIMM10, SART1, PWP2, DUXA, EIF5, POLR3C, POP7, EIF1AX, CLNS1A, NAE1, URI1, COX7B, RAD17, UTP11,
USP5, POLR3F, ELL, NSF, GEMIN7, TAF1, NOC2L, UTP18, TOMM20, RPS27A, LETM1, YBX1, MAD2L2, BMS1, CDCA8, SSX4, MTREX, SF3A2, TIMM13, TBP, TPT1, MAGOH, SUPT5H, DYNC1H1, NOP14,
TBCD, NELFCD, RBM14, SAP18, RNF113A, TUBGCP4, CFAP298, CRCT1, RBMX2, NKAP, ERVW-1, MRPL34, FCGR1A, EXOSC4, PSMB7, THOC3, CDC73, HAUS2, ZNHIT2, CTNNBL1, DDX6, WDHD1, TERF1, FARSA, SCFD1,
RBBP8, PSMD13, PSMG3, HAUS3, GOLGA6A, EIF5B, MT1E, RAD1, NPM1, DPH3, KIF18A, MED29, SASS6, UBB, TUBGCP5, RPTOR, RPL4, RBBP5, CCT7, ATP6V1E1, PFDN2, AATF, SNRPB, SNRNP35, ARGLU1,
TIMM44, FBXO5, RRP15, NUP214, CCT5, OSGEP, PDRG1, COPS8, UTP25, MED17, TTC1, TRMT5, ELOB, FMC1-LUC7L2, CHTF8, HMGN5, RPLP2, POMP, EXOSC3, GNL2, USP36, HNRNPC, RBM17, PABPN1, EIF2S2,
TTI1, DDX27, LCE1E, DEFB114, MRPL10, NVL, TMSB4Y, RBMXL1, ICE1, EFL1, SF3B1, DEFB4A, SMS, DHX8, NELFA, BRD4, FLI1, CENPT, CLSPN, PLRG1, RBM19, PSMA1, ZC3H8, PGK1, PPP1R10,
VMP1, GINS4, NUBP2, ECT2, GEMIN8, MRPS21, NEDD8, VCX, SGO1, H2AC16, SAMM50, SSRP1, CTAGE9, H2BC13, UBA1, PSMD1, SMC2, SKAP2, NAPG, INTS4, CTR9, DONSON, POLR2I, PES1, CDC37,
INTS2, NUP205, PCBP2, CENPI, TRAPPC11, HTATSF1, DSTN, PRAMEF7, GABPA, LYRM4, VRK1, RPL13A, POLR3E, PPIA, SNRNP70, PPP1CB, NPAT, PRELID3B, DDX51, SNAP23, ZC3H13, FAR2, CSTF3, TRAIP, AHCTF1,
DCTN6, DTYMK, ATP6AP2, RPS2, DHX33, NUDC, PPIL1, VDAC1, FSAF1, KRTAP5-11, SRP72, THAP5, FTSJ3, RNPS1, PPP1R2, KRTAP5-6, NOB1, SPOUT1, DHFR2, H2BC6, PSMA4, LAGE3, MED19, GEMIN6, CHERP,
DHX35, DDX52, RWDD4, TGS1, TXN, SELENOK, FCF1, TPX2, DNAJA3, SF3B2, XRCC2, MCM3AP, NELFB, RBM39, E4F1, TSR1, RMP24, POLR2M, MTOR, MIS18BP1, RNGTT, NLE1, UTP14A, PCDH11X, GTF3A,
THOC7, AKIRIN2, TAGLN2, 729574, NOM1, SPRTN, AFG3L2, XRN2, CIAPIN1, ARCN1, GTF2H2C, RNF20, TTF1, ATP5MG, BACC1, DCTN4, UBA2, OPA1, SNRNP200, ANAPC2, RPN2, RBM25, SLC9B1, PPA1, RACGAP1,
POLE, ZNF207, SMNDC1, TRAPPC8, HNRNPU, NMD3, GTF2H4, POTEM, MTBP, ZNF69, DCTN5, POLD3, EIF3E, PPP1R14B, SYF2, MAX, NPLOC4, ABCF1, EAPP, BORA, SLC39A7, RPF1, BAK1, DCTN3, FEN1,
NUFIP1, PNPT1, RPS4X, CAPZA2, PRPF6, ORC5, LSM6, YARS1, SMG5, ZNF407, COPZ1, MMS19, NOP10, GINS3, NOPCHAP1, RPL38, RPL23A, MEPCE, WDR36, TPR, EIF1, NUP62, ATP5F1D, LIN52, PCF11,
NUP58, STIL, DSCR4, SETD1A, UBAP1, PDCD11, GSPT1, FNTB, RBBP4, ATP6V1B2, POLR2G, ANAPC5, MED26, WDR83, RNPC3, KIF4A, HAUS8, CCT4, GLRX3, SYS1, TAF8, SARNP, TUBA1C, PISD, ESS2,
MCRS1, TAF1B, EEF1B2, POLA1, ACTR2, SRRT, GEMIN4, TTI2, NAA20, RPL27, PTPN11, SRP9, CACTIN, GEMIN5, HJURP, CEBPZ, EIF2S1, TOMM40, SNRNP40, BCL2L1, COPS6, SF3A1, ALYREF, MYBL2, ATP6V1A,
ATP2A2, WDR5, NOL8, RTCB, TDP2, NGDN, IPO7, DDX41, SNF8, DCTN2, LENG1, H2BC5, CENPC, STK3, CDK11A, BUD31, ATP5PD, SMC5, ATP6V1H, CMTR1, ZNF830, GNB1L, H3C14, MNAT1, HDAC3,
YAE1, SEC61G, F9, RPS10, EIF5AL1, SMARCE1, ANAPC4, ELP4, POLR1B, VCX2, MED9, PGD, SFPQ, RPAIN, SLC35B1, RPL28, MRPL16, SPCS2, COPG1, PPP1R7, FNTA, RPL7A, RNF168, LCE1A, RPL22,
RTF2, LCE1F, BOLA3, INTS1, KRR1, DNAJC17, FAM32A, CSNK1A1, SRFBP1, GPATCH1, GBF1, CRIPTO, MCPH1, ZNF141, C5orf15, BANP, NOC4L, UQCRFS1, WDR3, DEFB125, DSN1, PABPC1, SLC25A38, C6orf89, RAP1B,
MZT1, TRIM48, TRAPPC5, H2AC17, POTED, NRBP1, WAC, ATP6V0D1, PELP1, ZNF519, CDC26, ELP6, TCEAL7, VTI1B, USP17L5, DNAJC19, MED18, MRPL36, PMPCB, TIPIN, PRDX3, TRIAP1, ANKLE2, KRTAP9-4, SAP30BP,
TMEM258, GPI, RAD9B, H2AZ1, EEF1G, CD8B, ORC1, TIMM29, NUMA1, ARMC5, SSB, PRPF38B, WDR55, OTOP1, IARS2, NUP50, TELO2, COX20, MRPS14, TAMM41, BOP1, SSX3, AFG2B, CDAN1, CDIPT,
TTK, MED10, YTHDF2, UBE2D3, PPP1R12A, CXCL11, CDIN1, CHAF1A, ACTR1A, LCE2B, ARMC7, RINT1, GTF2F1, TAF10, SUMO1, WDR82, IMP4, INTS12, UBE2NL, C19orf53, GTF3C4, NDUFAB1, SRSF10, DNAJC8, NAA10,
SMG6, NOL9, URB1, NDC80, EIF4E, GARS1, SMG1, PTMS, DPCD, KRTAP5-8, TRAM1L1, H2BC8, SEL1L, RABL2A, CPSF1, SCGB1C1, KPNB1, SOCS5, PRRC1, PKMYT1, GTF3C3, C9orf78, VCF2, ETF1, DDX46,
TMEM230, PRPF18, MED7, MT1B, MCM3, NELFE, AGL, RAC1, ELP1, ELAC2, COPS4, THOC1, PDSS1, ASH2L, HMGA1, INTS5, ELP3, AP1S2, PPP1R11, CDC40, TMEM183A, NOP9, PTPN23, DOHH, IL9R,
SNAPC4, CHCHD3, DCLRE1A, GTF3C5, ZNF98, PNKP, RCN1, URB2, DDX5, PPP1R15B, RPL37, HARS1, MPHOSPH6, REV3L, KANSL3, PFN1, MPPE1, MTFMT, GJA1, RANBP1, KRTAP4-11, PAXBP1, YTHDC1, CDK4, CDCA5,
TEFM, MBTPS2, TTC4, WAPL, UBE2V1, PYROXD1, CCDC59, DDX23, FAM204A, HYDIN, ZNF335, PRP4K, RPN1, DDX24, DIS3, CDK12, HMGCR, INTS3, METTL14, TARDBP, UBA5, LIN9, TAS2R19, ETFRF1, TIMELESS,
ZNG1A, ODF1, EXOC2, EIF3G, MMS22L, NOP2, TPI1, UBE2L3, SLC25A26, IFNL2, MOB4, SUCLA2, FBLIM1, CENPQ, YPEL1, NHP2, RAD51D, NUDCD3, RPP40, TRA2B, CUL2, DDX42, MRPL51, TCERG1, UBE2C,
RPAP2, DDX55, IGF1R, TTF2, RMND1, SPDYE1, SRRM1, RPP30, PPP1CA, NUP98, YRDC, PPIE, TDG, SUGT1, WDR77, COX7C, KRTAP21-1, MRPS11, SUMO2, NSMCE3, SKA3, NXF2, SRCAP, ISG20L2, LSM11,
MEAF6, RPRD1B, NDUFB9, TSEN15, UBE2S, YWHAE, PDE6H

Cells: ES8 (Ewing's Sarcoma Cell Line)
Setup: Timecourse, 14 Days
Phenotype: cell proliferation
